Organism: Homo sapiens
Source: Enrichr library RNAseq Automatic GEO Signatures Human
Set type: genes differentially expressed between conditions of a GEO RNA-seq study

Up-regulated or higher (250):
TTC39B, H2AC6, RP11-241F15.1, ANXA6, EME2, MANSC1, CLU, SMIM10L2A, ADA2, TMTC2, PSAP, TMEM196, MPP7, MIER1, IGF2, MXD4, FOXC1, ARID2, APOE, NGFR, PAX6, PNRC1, STOM, PBXIP1, ERO1B,
SLC17A5, KIAA0040, ABCA5, BMP2, RHOQ, ANKRD1, CPE, VWA5A, RASSF5, SLC16A7, RNF145, LRATD1, GNAS, TRANK1, ALG14, LTA4H, AREG, FAM157A, CPEB4, DNAJB9, ZNF189, TMEM126B, SATB1, ZSCAN30, CUX1,
HS2ST1, DOK6, TM2D2, SULT1B1, FIG4, ITGA1, CTNND2, TSC22D2, UGT1A1, CD55, FREM2, PCDH19, FRY, TPBG, ITGB8, SEZ6L2, TMEM106B, CENPT, CD2AP, TBX18, HPGD, ZNF608, PLK2, POU3F2, ZC3H6,
TFAP2A, STK17B, TCP11L2, GLI3, SEMA3E, FBH1, DACH1, MAP4, PURA, SYBU, GBP2, PTPN21, ARHGAP29, GADD45A, ABHD5, LHX9, GRID2, CCNDBP1, MT-ATP6, ERICH1, MTATP6P1, MEF2A, CRIP2, KDM5B, SECTM1,
ANTXR1, CD59, PHLDA3, ADD3, TMPRSS11E, FDFT1, GRAMD4P3, LTBP1, MYL12A, ADAM9, RAD21L1, TGFB2, RP11-206L10.2, CREB5, MAPRE2, ISL1, BACH1, EFNB2, SEL1L, PCDH17, LRP1, MALT1, BASP1, FZD8, PCDHB14,
BDNF, FLG, CCDC91, KRCC1, SV2A, GSDMB, CTNNA2, MT-ATP8, ZMAT3, UTRN, ATP1B3, RHPN1, ATF5, JMJD1C, NR2F2, MYOF, KCND2, CRYM, IDS, TENM1, MAN1A1, ATOSA, BICC1, CDC40, AHI1,
LITAF, CFAP410, RLN2, NME5, SLFN11, CHRM3, MLF1, BAZ1A, HLA-E, HERC4, RAPH1, HSD17B11, MTERF4, PLP2, GALNT10, PABPC5, GPD1, SYNM, FGFR1, CNTLN, KHDRBS2, FAM13B, AJUBA, SLITRK5, RND2,
RNF7, PBX1, EPAS1, CFAP91, MYL12B, DSCAM, GLIS3, NCAM2, USP6NL, DNALI1, PAM, FOXP2, TMEFF2, CCN1, MT-ND6, GNS, RUFY3, NUDT9, CTSB, ATP1B2, FLNB, CICP27, SHTN1, SOS2, POLR1F,
MYL9, ANKRD16, ARHGAP24, CRISP3, OXR1, BBX, HBEGF, FRYL, TRPS1, CTD-2192J16.22, SLC25A36, UBXN4, CDHR1, CCDC85A, PLXNA3, RHOU, PTHLH, ENOX1, CCDC112, ETV1, ZNF641, DKK1, CAMK2B, ANKRD50, SLC35D1,
PTPRZ1, PREPL, ATM, MYO5A, ANXA2, TNRC6B, UQCRFS1, ADAMTS1, NCOA1, CROT, SLITRK6, ITGB1, CPS1, RALGPS2, MEAF6, ERCC2, ORMDL3, CALCOCO1, NIPA1, PPM1L, TRMT10A, ABLIM3, TWIST1, TPT1, WASF1

Down-regulated or lower (250):
ANLN, PHLDB2, TOP2A, HMGB1, MTFP1, TMTC1, MT1G, NCAPD3, NEK2, MCM10, NUPR1, TUBB, HMGCS1, APLN, PTTG1, FADS1, RUMY1, CGN, HIF1A, PDE4D, NANS, CDT1, INSIG1, PSMB6, CDKN3,
UBE2S, TSPAN1, GCNT1, SOX9, SAPCD2, MGME1, MYO1A, GMNN, RAD51, POTEJ, TIMM13, JADE1, GPT2, DPYSL3, DDIT4L, HJURP, AKAP12, JPT1, NET1, HSPE1, CKS2, NT5DC3, VPS13A, MDC1, ITGB5,
CHDH, C6orf132, UTP15, ATAD2, PAQR4, TPX2, CNKSR2, AKAP1, FAM177B, TRIM36, ZBTB10, CENPN, ELF3, IDH1, IRX3, MME, GTSE1, MVK, SQLE, TSPAN8, HMMR, GALM, LSM4, MT2A, IGF2BP3,
STMN1, PRR11, TESC, SSRP1, DHFR, STK39, CENPW, SCD, RFC3, GJB1, PA2G4, A1CF, SLC12A2, KIF4A, MCCC2, BIRC5, ATP1A1, TREX2, ADRA2A, SSX5, PMEPA1, H1-5, TOX3, H4C3, MAL2,
IL1R2, LDHB, DEPDC1, ACSL3, ESRRG, CHRNA2, TIMP3, BUB1B, SVIP, PBLD, SCIN, TCP1, MUC13, NDUFS6, MT1E, FZD5, SEC11A, ASRGL1, JAM3, RAB3B, ECT2, BRCA1, ABRACL, SAP30, TFCP2L1,
NCAPG, CDCA2, STXBP5, EDEM3, CKB, PLAAT3, FABP5, STEAP4, F5, PRIM1, PTPRB, LBR, CBX3, ACAT2, H2AZ2, RRM1, BACE1, TBC1D12, ELL2, ALDH3A2, CENPU, SPOUT1, E2F8, FOXD1, MT1X,
SLC16A1, NUF2, SLC1A5, UGT2B11, ARID1A, PAGR1, DAZAP2, BCL6, H1-2, NIPSNAP2, HMGB2, FUS, PPP1R1B, BRI3BP, MCM4, ARHGAP11A, CEP55, TLE3, APRT, E2F3, LMNB1, TCOF1, IRAK1, PLA2G3, AGR2,
HMGCS2, BOLA3, PEG10, EZH2, NETO2, NHP2, AMACR, DSN1, RRBP1, TPD52, TMEM107, SRRM4, ITFG2, PRUNE2, ST3GAL1, LIMK2, RAD51AP1, MBP, HSPA2, AURKA, TOB1, KAZALD1, CTDSPL, HOMER2, EBP,
BLM, BMPR1B, C1orf21, SYCP3, RFK, ZNF592, ARL6IP1, EHF, C19orf48P, HYPK, S100P, CCNB1, CDK2, CDK1, PBK, CHST2, FKBP5, SFN, DHRS7, TMSB10, NUP85, SLC20A1, NIBAN1, SERPINB1, TICRR,
ZWILCH, RTKN2, DUSP6, ZNF789, TMCC3, COX20, C2orf72, SORD, NCAPD2, DDX39A, DPP4, DBI, TUBA1C, STARD7, HELLS, BLOC1S1, UGT2B4, LRRC8A, RANBP1, PSMG4, SLC26A2, PRC1, MCM7, NKX3-1, CFC1

Gene set: Profile 22Rv1 Overexpressing Abhd5 GSE151957 1
Study: GSE151957
